# CPC002 HCC515 24H-vorinostat-10.0

Organism: Homo sapiens
Source: Enrichr library LINCS L1000 Chem Pert
Set type: genes differentially expressed after treatment with a drug or compound
Resource: https://clue.io/

Up-regulated or higher (154):
ITGB3 CCNA2 NCR3 DSTNP2 BCL7B ZNF816 ACAT2 SLC25A14 ANKMY1 VWA7 ATN1 NBR1 CYP3A43 FERMT2 NPY GULP1 LINC00588 PLPBP BHMT2 VCAM1 CA5BP1 CCL18 LMO4 ACOX1 TEDC2
ARID1A BMP15 FBXO24 HSPH1 HTR5A ALDH7A1 FAM182B TRAPPC11 ATP5MJ CHERP PTPRF GTF2E2 AKR1C2 CCDC92 APMAP IGFBP1 PPP1R3D HIGD1B COL18A1 CA12 DRD1 MTMR7 PROS1 FAM168A CFH
AVP CACNA1D ASPH DPM2 NSMAF CAPG ZNF862 LSM14A COPS7B CDKN2A C9ORF38 FAM53C DNASE1L3 APOE SDHAF3 GUCY1B2 NOTCH1 COL6A3 GUCY1B1 FAS TMEM230 CDKN2D AGBL2 FSHB ATXN2L
CHRD ALAS1 CBX1 ANKRA2 XK MAP3K4 COL1A1 GHR TAF1A CDK13 STK10 DHRS12 ZNF83 DPT FRS2 GSTM1 ANGEL2 PGM1 P2RX5 PNKP CLASP2 KCNJ5 IGHM CXCL5 THAP12
RNH1 RAB3GAP2 EI24 ZNF821 PKP3 ZNF586 HLA-DRA TAF7L GADD45A ANKRD34C TRIM2 SPDEF CYP2E1 TJP1 DST REX1BD CCT6A MAMLD1 DZIP1 AKR7A2 CCNA1 ABCD1 FAM174C APBB2 HOXB8
ELP4 ASAP3 ADIPOR1 HMGXB4 DCAF11 MEIS3P1 MELK CYP11B1 ARHGAP28 MAP2K2 IPO13 EPHA3 ZNF274 DNMT3L ATP6V0A2 BABAM2 BCL7C COPZ2 CD58 APBA1 CAMK2B PACSIN3 BAIAP3 CCND2 AP1S1
ACKR4 RMC1 BAX ZNF91

Down-regulated or lower (252):
CLDN9, RFX5, PTPRC, CAPN1, ASNS, FGF18, CHL1, MRM2, ZYX, AQP1, GPATCH3, PUF60, ARSB, IKBKE, CDC16, CHRNA4, CYP2A7P1, HESX1, ASGR1, HNRNPC, EGFR, EFCAB14, JMJD6, EIF4G1, GNL3L,
COL5A1, KDELR2, GPX7, BCL6, ARL1, GPAA1, IFNA14, PSME2, EPO, LDB3, GNAS, GNB1, UBE2L6, CHAT, APPBP2, GORASP2, GATA1, ALMS1, FXYD3, ANKRD1, HLA-DMA, COX5B, CUL9, KIF14, FLOT1,
COMT, GMIP, CCL18, PCLAF, C2CD2, XBP1, CNOT7, DBN1, NUDT21, ELMO1, ERI2, BICD2, HAMP, CEP76, ATRX, BOP1, BIN1, GK, DUSP3, FBLN2, ZNF93, H2BC5, ALOX12B, ANXA3, BLOC1S1,
ZSCAN16, PCM1, AP2S1, CASP3, ATP6V1D, FTSJ1, GUCY1A2, KCNK15, ALX3, CDKN1C, EED, CTRL, GTF2A1, ARID5B, ELAC1, GFI1B, CDKL5, DEGS1, HILPDA, DDOST, ATP6AP2, SATB1, NR1H2, EHMT1, FGFR2,
SMNDC1, GPR25, ARHGAP26, IL1B, H2AC4, CDC42EP3, AASDHPPT, COL11A1, TFDP1, SMAD3, MNAT1, NPRL3, CALML3, BBIP1, ANKRD2, BTN3A1, PSMC6, VPS72, FOXI1, NALF2, B3GALT1, RLBP1, BAD, UTP25, CCL5,
CDHR5, GGCX, GSTA1, CD47, AMH, RRN3, LINC00574, GABRG2, ETF1, HROB, KRT5, TJAP1, CDV3, CLOCK, OXCT1, KRT8P12, ZSCAN12, KHDC4, BRAP, TRMT5, BCR, TMEM267, PHKB, DAXX, C7,
ADH5, TCERG1, TRAM2, SHB, ASB1, SH3BP5, CDH18, ABHD2, CAD, JPT2, AKTIP, H2AZ2, COA1, DCK, FCAR, ATP5MJ, BCL2L10, HOXC4, DNAJA2, ANKRD27, MVB12B, COL4A6, ARMC8, ZC2HC1C, ADD3,
DNAJC6, PUS7L, ATP2A3, AP1M2, RAB3GAP1, COL16A1, STAT5B, ANKRD12, ACTB, MYBL2, KNG1, METRN, POLD4, SNHG20, FRAT1, AMD1, ADGRE3, TOX4, CBX3, ZNHIT1, FRAT2, APAF1, SLC25A46, DENR, CAMK2G,
BUB1B, ASIC2, GATA3, H2AC6, IFRD1, DSCC1, ARHGEF40, CES3, LINC01565, CASK, CHD7, APP, CLTC, GUCA2B, PRDX6, H2AC8, CASP10, ALOX12, F3, CTRB2, CD84, PLXNA1, ANK1, DUSP4, ANO10,
ADAM5, SGF29, CRYBB1, LSR, ARHGDIB, SPTAN1, ZRSR2, RPN1, FUBP1, ANKHD1, EPRS1, GML, ACTR5, SLF2, FOLH1, PRKCI, TUBB6, ZNF407, FERMT2, DCAKD, TIMM17B, ERLIN1, COL10A1, EIF2AK1, FUT2,
CDHR1, ADAMTS9
